Experiment: RUNX1 KO MOUSE GSE2592 CREEDSID GENE 278 DOWN
Species: Mus musculus (genes given as human orthologs)
Database: ChEA3 benchmark signatures
Content: genes that go down after a single transcription factor is knocked out, knocked down or overexpressed (GEO study)

Genes (255):
PHF10, TRMT61A, CYBA, RCC2, TUBA4A, RPL8, RUVBL2, RPL27, PRR13, PXDN, SLC39A8, ACSL5, UROD, MTHFD1L, GSTP1, PABPC1, AGPAT4, TPI1, CDCA8, CYC1, CFL1, MCM5, VAMP8, GLRX5, H19,
TALDO1, PGD, RPS11, SLC39A7, ITGA2B, MRPL12, MOGS, RPLP2, COX4I1, SULF2, PABPC4, TENT5C, HMBS, PSMC5, RPIA, RPL7A, MPO, EIF3F, SUCLG1, MACROH2A1, CMAS, GARS1, SUMO3, AARSD1, TMEM101,
MTHFD1, CSF1R, RPL13A, CLTA, NELFE, CDCA5, ETFB, EIF3D, LRRC47, CTBP1, HOXC10, NUDC, KLF1, TUBB2B, NOP53, AMPD2, CHCHD2, RHD, TKT, DDX39A, CDC6, ITGB3, POM121, FAU, RPL36,
HNRNPUL1, HEMGN, TMSB10, ATP5MC3, PYCR2, EIF4B, G3BP1, SMARCD2, PKM, YBX3, HTRA2, EIF1, UBAC1, ARL2BP, CDT1, MT2A, PSMB5, COA5, RPLP0, LAMP1, EEF1G, SLC25A3, PSMD3, PIEZO1, SRSF9,
TRIM10, RBM45, LARP1, CKS1B, REXO2, PRMT1, LGALS1, PEBP1, CTSE, HDGF, LAPTM5, PPP1CA, C1QBP, MYH7, COX5B, FTH1, ICAM4, ACTN4, ALDOA, TSLIG3B, DEPDC1B, TAL1, ALDH9A1, EIF1B, MRPL2,
CTSC, EIF4A3, NUDT4, SNX3, TUBA1B, HMGB3, ATAD3A, ASNS, FBL, AHCY, MYO18A, TMEM14C, DNMT1, IMPDH2, UBE2V1, RRS1, COX5A, H2AX, RAN, RPL19, PNPO, FHIP2B, CCNE1, GGA2, HEXA,
FAT1, RUVBL1, LDHA, ALAS2, PRPF19, NARS1, EEF2, TSPO, ERMAP, RPL11, PGAM1, SRSF4, ARHGDIA, TDG, OAZ1, RPA1, MCM2, ACP5, VDAC2, BEX1, MDH2, ODC1, NDUFB7, PRDX2, FECH,
AHSP, GATA1, HUNK, RPL18, ALAD, CDC20, HSP90AB1, TOMM20, HNRNPF, MCM4, TRMT112, PTPA, EDF1, PPM1G, TUBB1, PF4, ATP5F1B, RP9, ATP6V0C, RNF145, RHAG, NDUFC1, TRAPPC10, ANP32B, DNAJB1,
PLK1, NDUFS7, GAR1, RFC5, EIF5A, PHB2, GMPR, CDKN1C, TPM2, ATF1, CTSS, LSM4, RRM2, LIG1, LMO2, RGS10, PFKL, SNX17, YWHAE, PCBP1, HSPA8, RCL1, RPLP1, CTNNBL1, HSPD1,
BLVRB, RPL14, SLC25A37, NDUFV1, GPX1, KHK, PARK7, KCNN4, STUB1, SOD1, SMDT1, PLIN2, APOE, NR1I4, TRIM25, PPBP, CALR, PFN1, HARS1, TIMM13, RPS10, PIGQ, EEF1D, RPL28, UBTF,
UNG, NAXE, MAPK1IP1L, SLC4A1, MYBBP1A
